Organism: Homo sapiens
Source: Enrichr library L1000 Kinase and GPCR Perturbations
Set type: genes differentially expressed after knockdown, knockout, mutation or overexpression of the named gene
Resource: https://clue.io/

Up-regulated or higher (300):
SLC24A1 KLF17P1 SLC22A17 CACNA1G LOC100287483 CACNA1I AVPR1A SIGLEC8 DCHS2 HTR3B XIAP THRA TRPC3 GAGE1 MAN1A2 OTOF PTCH2 VWA7 RPS6KA6 DNAH2 DOCK9 RUNX1 SIT1 TACR1 GPR50
WRNIP1 DYRK1B ZNF79 FRAS1 NPY4R MEF2D FOXH1 MCF2 FOXE3 SLC9A7 GPR75 MTHFR NPHP4 RPS14 ZNF287 OR3A2 LRRN2 RUNX2 PCDH11X SOCS1 ITFG2 LARGE1 ANO2 SLC19A4P MYH13
EDN2 OR2H1 GOLGA6A DBF4B PRY SLC26A1 CYP2U1 SLC8A1 DNAJC4 GRIP1 ATP2A2 PMS2P4 CEMP1 OR10H2 CCDC33 PACC1 ADCYAP1R1 PRRG3 CRACDL COQ8B GCNT4 PRKG2 CDK20 TRBV10-2 KCNQ3
PCDHGA1 IRS4 ADRA1A MAU2 TMEM143 ZNF224 KLHL35 DKFZP434C153 PACS1 HCRT CACNG5 POM121L2 OPRK1 TRIP11 C19orf73 GRIN1 ST8SIA2 CNGB1 RGR ADARB2 RNLS SMG6 C22orf46P IDUA GRM6
PPIA KCNK13 EDA IQSEC3 PSORS1C1 TRPC7 ARHGEF9 LOC440792 KCNJ14 NEUROD2 OR6A2 LOC100507164 KLF12 ADAM5 FLJ20712 SCRT1 PSG11 ZNF778 DLGAP2 RECQL5 TTC22 ARHGEF4 C5AR2 B3GALT1 DRD3
JAK3 ZNF205-AS1 PFN1 NPHS1 TBC1D29P BCL9 CROCCP3 PCDHA2 COL11A1 RPL10 HYDIN ERCC3 MTRF1L HES2 TRO MKRN7P FAM90A1 RAI1 GRTP1 TSPY1 EMX1 MEG3 ATP10A IL36R IRGC
MUSK PLA2G2E CLSPN KDM8 GABRA4 EEF1G RAB40A TTC21B NKX3-2 CROCC ZIC4 PCDHGA11 CFAP46 KIF17 GPR45 B3GALT5 IL9R SYT12 EFR3B FAM215A TBX1 MSI1 PRKCQ SYN3 NEU2
BICDL1 MYO7B TEF HCRTR1 SLC25A14 ASIC3 KRT84 AFF2 PPP1R37 VPS45 NR2E3 ACTL7B BFSP2 TPT1 OBSCN LY6G6E GPX5 SOX1 SCN2B KIAA1654 ZNF460 ZNF135 CHRNA4 CPLANE2 P2RX6
AVPR1B C3orf36 ELP6 MAMLD1 PRDM5 CEP41 ZNF484 ZNF337 SLC24A2 FAM224A PRDM16 BTN2A3P LATS1 DENND6B MAGEL2 TTTY2 PRKN RAB40AL LZTS1 TRHR DTX3 FBXW10B PDE6B EXOC7 MGAT3
ZNF132 C2CD2 SCNN1D NIPAL3 IGSF9B DRD1 AVPR2 LOC51145 PEX16 GP6 OR1F2P RPS10 PPBPP2 KAT6A SNRPN PVT1 HTR7 H4C7 SPAG11B TSKS LOC145678 UCN GOLGB1 MYH15 NR5A1
MIP PIK3C3 VPS53 MLLT1 HS6ST1 AGRP ACOT11 PAFAH2 FN3K TCP10L MAP1A TP53BP1 LLPH CCDC57 GAB1 IBA57 KDM5A VEZT PHKG2 PCDHGB5 PRKCG BBS9 CARD14 PRDM9 LOC100131510
ROBO3 LDHB UCP3 DELEC1 IL23A GPR32 RAD52 PPIL6 ZNF671 PARP11 DGCR6L TAAR5 MTNR1A LPAL2 MTMR8 SPACA1 CSNK2A2 MLN FBXL18 GHRH CDKL5 CRB1 LOC92249 ZNF16 H1-1

Down-regulated or lower (300):
ABLIM3 ABRAXAS2 ACD ACKR5 ACOT9 ACSM1 ACTR1A ADAM18 ADAMTSL4 ADCY10 ADGRV1 AKIRIN2-AS1 ANAPC1 ANKRD40 ANP32A ANXA7 AOC4P ARFRP1 ARHGAP11A ARHGEF2 ART4 ASIC4 ASPM ATAD3A ATMIN
AURKA AVL9 AXL B4GALT2 BIRC5 BLTP3B BRCA2 BRD9 BRIP1 BTNL2 BUB1 C10orf95 C1orf174 CABP5 CAMKK2 CASC3 CCDC144A CCNA2 CCNB1 CD58 CDC25B CDC25C CDKAL1 CENPA CENPF
CENPN CENPO CFL1 CIZ1 CKAP5 CLTA CMKLR1 CNOT1 CNTN6 COLGALT1 COMMD4 CORO7 CRYBB2P1 CSE1L CSNK2A1 CSTF1 CT55 CYLC2 CYP2A13 CYP2F1 DAZAP2 DBF4 DCLRE1A DDX46 DEPDC1
DGCR2 DHODH DIAPH1 DIDO1 DMC1 DNA2 DNAJC9 DSN1 DTYMK DYNC1I2 EFCAB11 EIF2AK1 EIF4EBP1 EIF4EBP2 EIF5A2 EMSY EPM2A EPOR ETV4 EXOC6B EZH1 FAM20B FAM53B FBXO5 FOXN1
FTL GABPB1 GART GCFC2 GLRX3 GNPDA1 GPATCH4 GPR107 GRK6 GTPBP1 GTPBP10 GTSE1 H2AX H4C13 HAUS6 HDGF HJURP HKDC1 HMGB1 HNRNPA3P1 HOXC5 HSD3B1 HSDL2 IARS2 IGHG1
IGHMBP2 IL17RC INVS ITGB5 ITPA ITPR3 JPT2 KIAA0586 KIF15 KIF18A KIF20B KIF22 KIF24 KIF2C KLRC4 KNL1 KNOP1 KRTAP4-7 KRTAP5-8 KRTAP9-9 LINC00588 LINC00837 LOC100127886 LOC1720 LPAR4
LRRC37BP1 MAGEC2 MAGOH2P MAP2K4 MAP7D3 MAVS MCUR1 MELK MKI67 MORC1 MPHOSPH9 MPZL1 MRGBP MRPS34 MYO10 N4BP2L1 NAA80 NACA2 NCAPG NCBP1 NEK2 NF2 NHLRC2 NIN NKX6-1
NPC1 NR2F6 NRF1 NRXN1 NSD2 NTNG1 NUBP2 NUDT7 NUP188 NUP205 OGFR ONECUT1 OPRM1 PARPBP PBRM1 PCDHA9 PCDHB17P PCMT1 PDE1C PDLIM1 PFKFB4 PHF2 PIGO PKD2L2 PKMYT1
PLK4 PPAT PPP2R2D PPP6R3 PRKAA2 PRKAG2 PRKAR2A PRPS1L1 PSME2 PTGES3 PTPN12 PTPN14 PTTG3P PVR PYGO1 RAB14 RABL6 RAD51 RAD54B RALBP1 RARS2 RBL1 RNF126P1 ROR1 RPA4
RPL12 RPLP0 RPN1 RPS12 RPS15A RPS16 RPS2 RPS3 RPSA SCN7A SHMT1 SLC19A1 SLC25A30 SLC25A31 SLC4A10 SLC68A1 SLC6A2 SLC6A5 SLC6A6 SLC9A3 SMARCD2 SMC2 SMC4 SMYD5 SNTB2
SOCS3 SPAST SPATA1 SPC25 SPO11 SPRYD7 SRPK1 SRSF1 ST3GAL4 ST7 STK3 STK38 STMN1 STX2 SUPT20H SUV39H2 SZRD1 TAF4 TAS2R7 TCF3 THOC5 TIMELESS TMA16 TMEM11 TMEM209
TOP3A TPRA1 TRAM2 TRAP1 TRGV5 TTK TTLL4 U2AF2 UBE2D4 UBE2S UBN1 UBOX5 USP33 WDHD1 WDR62 XPO1 XPO6 YIF1B ZBP1 ZBTB6 ZCCHC4 ZFP64 ZNF41 ZNF639 ZSCAN32

Set: TESK1 knockdown 96h A375
